Organism: Homo sapiens
Source: Harmonizome dataset Tahoe Therapeutics Tahoe 100M Perturbation Atlas
Set type: drug perturbation
Association: gene-drug perturbation associations by differential expression of gene following drug perturbation
Measurement: gene expression by RNA-seq

Increased expression (100):
- FTH1 (ferritin heavy chain 1)
- FN1 (fibronectin 1)
- ADM (adrenomedullin)
- MYH9 (myosin heavy chain 9)
- EEF2 (eukaryotic translation elongation factor 2)
- COL6A3 (collagen type VI alpha 3 chain)
- TMSB4X (thymosin beta 4 X-linked)
- VEGFA (vascular endothelial growth factor A)
- NAMPT (nicotinamide phosphoribosyltransferase)
- IGFN1 (immunoglobulin like and fibronectin type III domain containing 1)
- SMAD3 (SMAD family member 3)
- SDC4 (syndecan 4)
- NAV2 (neuron navigator 2)
- OGA (O-GlcNAcase)
- HIVEP2 (HIVEP zinc finger 2)
- SPTBN1 (spectrin beta, non-erythrocytic 1)
- PPARD (peroxisome proliferator activated receptor delta)
- FLNB (filamin B)
- TRIO (trio Rho guanine nucleotide exchange factor)
- ELL2 (elongation factor for RNA polymerase II 2)
- FLNA (filamin A)
- SOD2 (superoxide dismutase 2)
- RPL7A (ribosomal protein L7a)
- HIF1A (hypoxia inducible factor 1 subunit alpha)
- SFTPA2 (surfactant protein A2)
- HLA-C (major histocompatibility complex, class I, C)
- HLA-B (major histocompatibility complex, class I, B)
- MKI67 (marker of proliferation Ki-67)
- CEP250 (centrosomal protein 250)
- APP (amyloid beta precursor protein)
- ARRDC3 (arrestin domain containing 3)
- FMNL2 (formin like 2)
- MLPH (melanophilin)
- ZMIZ1 (zinc finger MIZ-type containing 1)
- POLR2A (RNA polymerase II subunit A)
- DSCAM (DS cell adhesion molecule)
- LOXL2 (lysyl oxidase like 2)
- RB1CC1 (RB1 inducible coiled-coil 1)
- YWHAZ (tyrosine 3-monooxygenase/tryptophan 5-monooxygenase activation protein zeta)
- AHNAK (AHNAK nucleoprotein)
- WTAP (WT1 associated protein)
- UGCG (UDP-glucose ceramide glucosyltransferase)
- EIF4H (eukaryotic translation initiation factor 4H)
- CTSB (cathepsin B)
- RPL4 (ribosomal protein L4)
- NPM1 (nucleophosmin 1)
- ANXA2 (annexin A2)
- SPAG9 (sperm associated antigen 9)
- PPP6R3 (protein phosphatase 6 regulatory subunit 3)
- COL4A2 (collagen type IV alpha 2 chain)
- DENND5A (DENN domain containing 5A)
- WSB1 (WD repeat and SOCS box containing 1)
- DCBLD2 (discoidin, CUB and LCCL domain containing 2)
- PHLDB2 (pleckstrin homology like domain family B member 2)
- PPFIA4 (PPFI scaffold protein A4)
- FNIP1 (folliculin interacting protein 1)
- EIF4B (eukaryotic translation initiation factor 4B)
- SETD5 (SET domain containing 5)
- EIF3D (eukaryotic translation initiation factor 3 subunit D)
- AMPD3 (adenosine monophosphate deaminase 3)
- SRRM2 (serine/arginine repetitive matrix 2)
- PTMA (prothymosin alpha)
- KIRREL1 (kirre like nephrin family adhesion molecule 1)
- HOOK2 (hook microtubule tethering protein 2)
- B4GALT5 (beta-1,4-galactosyltransferase 5)
- MICAL2 (microtubule associated monooxygenase, calponin and LIM domain containing 2)
- RAP1B (RAP1B, member of RAS oncogene family)
- SPSB1 (splA/ryanodine receptor domain and SOCS box containing 1)
- THOC2 (THO complex subunit 2)
- ITPR3 (inositol 1,4,5-trisphosphate receptor type 3)
- DAB2 (DAB adaptor protein 2)
- ATP2B4 (ATPase plasma membrane Ca2+ transporting 4)
- KDM3A (lysine demethylase 3A)
- HSPA8 (heat shock protein family A (Hsp70) member 8)
- ANLN (anillin, actin binding protein)
- EIF1 (eukaryotic translation initiation factor 1)
- BACE2 (beta-secretase 2)
- CLTC (clathrin heavy chain)
- THRAP3 (thyroid hormone receptor associated protein 3)
- ANKRD36B (ankyrin repeat domain 36B)
- KYNU (kynureninase)
- NT5C2 (5'-nucleotidase, cytosolic II)
- PRELID2 (PRELI domain containing 2)
- WWTR1 (WW domain containing transcription regulator 1)
- IGF2R (insulin like growth factor 2 receptor)
- P4HA1 (prolyl 4-hydroxylase subunit alpha 1)
- TRPC4AP (transient receptor potential cation channel subfamily C member 4 associated protein)
- COL6A2 (collagen type VI alpha 2 chain)
- BASP1 (brain abundant membrane attached signal protein 1)
- EIF2S3 (eukaryotic translation initiation factor 2 subunit gamma)
- ACTG1 (actin gamma 1)
- SF3A1 (splicing factor 3a subunit 1)
- ATP13A3 (ATPase 13A3)
- NGLY1 (N-glycanase 1)
- BHLHE40 (basic helix-loop-helix family member e40)
- SFXN3 (sideroflexin 3)
- ANKRD36 (ankyrin repeat domain 36)
- TUBB (tubulin beta class I)
- GFPT2 (glutamine--fructose-6-phosphate transaminase 2)
- NPEPPS (aminopeptidase puromycin sensitive)

Decreased expression (100):
VIM IQCJ-SCHIP1 GLIS3 SERPINE1 VCAN ENO1 VCL GAPDH LDHA HSPA5 BICC1 EGR1 DST EXT1 TPM1 CTSD HMGA2 IMMP2L IFIT3 FRMD4A FTL MAGI2 PLIN2 ZBTB20 ZSWIM6
PHLDA1 IER3 IFIT2 LAMP2 TAPBP GPC6 GBE1 RAI14 ASPH IGFBP3 HMGA1 HSP90AB1 PLOD2 IL1RAPL1 ITGB1 DIAPH2 ZMYND8 PARP14 HSP90AA1 AGAP1 SFRP1 EDIL3 PKM PTPRK NDRG1
POTEF RAD51B TANC2 HSP90B1 P4HB CDH13 UBE2E2 ARF4 CITED2 CALD1 ATRX C6orf62 PDIA3 CADM1 SQSTM1 ZNF292 QKI FBXL7 RPS6 EIF2AK2 SOX5 TPM4 PSD3 SCD TXNRD1
ANKS1B PABPC1 STAT1 IFI6 GLIPR1 AUTS2 MX1 DSTN RIGI LPP HLA-E ARID1B EXOC4 SLC35F3 CANX UTRN PFN1 TENM2 IARS1 SDK1 TMSB10 PRR16 COL1A2 HSPD1 TMEM132D

Gene list: Delamanid_SNU-423
Delamanid perturbation in SNU-423 cell line (Tahoe Therapeutics)
